Organism: Mus musculus
Source: Enrichr library HDSigDB Mouse 2021
Set type: gene signatures collected for Huntington's disease research
Resource: https://www.hdinhd.org/

Genes (39):
Prdx6, Dbi, Atp6v1b2, Gfap, Cfl2, Krt18, Prdx5, Rpl13, Ank1, Eno3, Atp1a1, Acss1, Pip5k1b, Stxbp2, Flot1, Brk1, Neo1, Mrc2, Gpd1l, Pkm, Ldhb, Vdac3, Acta2, Gng7, Ckm,
Stxbp1, Eno1b, Ckb, Tra2a, Actg2, Slc25a12, Api5, Eri3, Rps20, Acta1, Hnrnph1, Snrpd1, Actc1, Atp6v1a

Gene list: Differentially Expressed Insoluble Proteins In Cerebellum Of 12 Wk R6/2 Mice PXD004973
